Organism: Homo sapiens
Source: Enrichr library LINCS L1000 Chem Pert
Set type: genes differentially expressed after treatment with a drug or compound
Resource: https://clue.io/

Up-regulated or higher (45):
ABI2, ANKRA2, ARHGAP44, ARMC9, ATXN10, BSPRY, BTN3A3, CBL, CLEC16A, CNTNAP2, COPS7B, CRCT1, CRTAP, DAP, DICER1, DPYSL3, EI24, ELAC2, EXO5, FAH, GATA3, IGFBP1, IGHM, INVS, KLHL21,
LARP4, LEPR, LHX1, MEIS3P1, MELK, NFKBIE, NPRL3, NREP, ODR4, P4HA2, PDK3, PPP1R14B, PTK2B, QTGAL, RBKS, RFC2, SPPL2B, TAFAZZIN, TMEM131L, ZNF586

Down-regulated or lower (46):
AAK1, ABCD3, ADAMTS7, ADCY2, ADH5, AKT1, ALMS1, AP1M2, APMAP, ATF4, B4GALT7, BAHD1, BICD1, BLNK, BLOC1S1, CCDC40, CDC14B, CIB2, CLDN18, COL8A1, CYP1A1, DCAF6, DHRS2, DNTTIP2, DOK4,
EIF4B, EPS8, HECW1, ITGA8, ITGB3, LPAR2, NPAS2, NPBWR2, PMP22, PROS1, PUM2, RAE1, RARB, SUGCT, TANC2, WDR26, ZNF783, ZNF787, ZNF79, ZNHIT2, ZNHIT3

Set: CPC006 HCC15 6H-piplartine-10.0
